Organism: Homo sapiens
Source: Enrichr library LINCS L1000 Chem Pert Consensus Sigs
Set type: genes differentially expressed after treatment with a drug or compound
Resource: https://maayanlab.cloud/sigcom-lincs/#/Download

Up-regulated or higher (249):
ABCA2, ABCC4, ACAD8, ADAMTS1, ADCY7, ADO, AHR, AK5, AKR1B1, ALDH1A3, ANPEP, APLP1, APLP2, ARHGAP44, ARPP19, ATP1B3, ATP5MC3, ATP6V1D, B4GALT5, C3, CA11, CA2, CAPG, CARTPT, CCNB1,
CCNB2, CCND2, CCNE2, CCR7, CD58, CD69, CDC25A, CDK2AP1, CDR2L, CDS1, CELSR1, CERS2, CFAP20, CFB, CH25H, CHEK1, CHI3L1, CKB, COL4A5, COXFA4, CPB1, CPOX, CRIP1, CST6, CTNND1,
CXADR, CXCL11, CYBRD1, CYCS, CYP1B1, CYTIP, DAXX, DDX21, DEFB1, DEGS1, DKK3, DNAJC6, DOCK10, DSP, DTX4, DUSP10, DUSP11, DUSP2, EGR2, EHF, ENC1, EREG, FBXO34, FCER1A, FEZ1,
FGFR3, FOSL2, FOXF2, FZD1, FZD2, GABRE, GALC, GALNT11, GALNT3, GNAS, GNG3, GPR183, GPR37, GRIA2, GTF2A2, HACD1, HAT1, HBS1L, HEG1, HERPUD1, HLA-DQA1, HOXB2, HSPA8, IFITM3, IL6,
ILF2, IRS2, JPT1, KDM5D, KLK6, KRT13, KRT18, KRT19, KRT6A, KRT7, KRT8, L1CAM, LAP3, LASP1, LCN2, LEPR, LGALS1, LGALS3, LTBP2, MAP3K5, MAP7, MBOAT7, MCM2, MCM6, MED17,
MED23, MEIS1, MEX3D, MGAT2, MINPP1, MOCOS, MSANTD2, MSLN, MTX2, MUC16, MUC4, NACC2, NCOA4, NDRG4, NEFH, NETO2, NFE2L2, NR4A2, NT5DC2, NTM, NUAK1, NUSAP1, NXN, OAT, PAK1,
PCLAF, PCNA, PDP1, PDZK1IP1, PEA15, PERP, PGAM1, PKM, PLEK2, PLEKHB2, PLK2, PON2, PPOX, PRC1, PRDX2, PRELID3B, PRKCB, PRRG1, PSD3, PSMB3, PSMB5, PSMD5, PTGER4, PTPRD, PTPRE,
QDPR, RCAN2, REL, RGS1, RRM2, RTN1, S100A2, S100A6, S100A7, SATB2, SC5D, SELENBP1, SELENOT, SERPINB3, SERPINB4, SERPINE2, SERPINI1, SFRP4, SGK1, SGPP1, SH3YL1, SIK1, SLBP, SLC1A3, SLC25A12,
SLC34A2, SLC4A4, SLFN12, SMAD4, SNRPB, SOX11, SPAG6, SPON1, SST, ST18, ST6GALNAC5, STAM, STMN2, STMN4, SV2B, SYBU, SYCP2, SYNJ1, TACSTD2, TFDP1, TFRC, TGIF1, TGM2, TIMM17A, TMEM185B,
TNFSF9, TOR1AIP1, TRIP6, TRMT11, TSC22D1, TSPAN6, TYMS, UBAC1, UQCRFS1, USP9Y, VSNL1, WDR7, WSB2, YWHAB, YWHAH, YWHAQ, ZEB2, ZFP36L1, ZNF165, ZNF331, ZNF365, ZNF468, ZSCAN31, ZWINT

Down-regulated or lower (241):
IQGAP2, STON1, DDIT3, TENT5A, LRRC17, COL9A2, GPRC5B, RRS1, TMEM176A, IGFBP5, PF4, SMTN, CD19, SPARC, DAPK1, STXBP2, HILPDA, IGFBP2, MIA, NAV2, DCXR, TMT1A, TXNIP, IL13RA2, PYGB,
MAGEA3, SULT1A1, BPHL, CASP2, RNF167, PLN, PGLS, DCHS1, IFI44L, TIMP4, MGP, GRP, TMEM176B, ANXA10, ZBTB16, RSL1D1, HMOX1, PRELP, COXFA4L2, BMP6, TUBB2B, MERTK, NFIB, DDAH1, GPX2,
GCH1, BTG1, SORBS1, TFF1, CREB3L2, MAGEA6, ID4, RPS26, CRK, GPATCH8, SLC7A1, SLC24A3, FBN2, TSPAN8, FGFR1, IL33, CORO1A, AGR2, SERPINA5, ATP2A3, A2M, CPS1, SYNM, PTPRCAP, CEACAM5,
ESR1, ZFC3H1, KLK11, CAV1, PIN4, CSRP1, KLK12, MT1H, MNAT1, SGCE, CEACAM1, BCAS3, SULT1A2, NPIPA1, NUPR1, SOBP, CP, RNF115, PAN2, GDPD3, ZFAND3, POLR2J, TSPAN31, LEF1, USP7,
SCGB2A2, SPARCL1, ACADVL, SEC62, GPX3, CTDSP2, ALDOB, STUB1, KLF5, CAPN6, ARG1, C3AR1, CSRP2, GABRP, BHMT, PXMP2, C2CD5, TLR4, NMRK1, BGN, SEMA3A, MT1HL1, ADGRG2, SDF2L1, ORM1,
ACTG2, LGALS4, NBEAL2, ISG20, TNIP1, RABAC1, WDTC1, PDK3, HAL, PLIN2, FPR1, ORAI3, DDR2, CD163, PALLD, SULT1C2, ATXN7L3B, ERAP2, NDRG1, GAA, AOC3, ICAM2, TCEAL2, CA12, SERPINA3,
SPINK1, TWIST1, TCN1, DNAJB1, CXCL3, MNT, LONP2, PLK1, BST2, LPP, SNX7, TRAF3IP2, CRISPLD2, GEM, AEBP1, OFD1, VSIG4, GMDS, KCNN4, TFF2, PELI2, SFRP1, MATN2, SNRPF, EPS8,
TCF7, TFF3, ASCL1, SND1, RBM34, TESC, TM4SF4, SCUBE2, DDIT4, IL2RG, MAOB, GPM6B, ANGPTL4, SLC39A14, KDM5A, LTF, GALNT6, LHFPL2, CPE, SERPINA1, RUNX1T1, ROBO1, CDK5RAP3, WDR6, PARN,
HSPG2, PDGFD, MT1G, ADM, VWF, MAGEA12, STC2, KANK1, LTBP1, WIPI1, TREM1, TMEM45A, AKR1B10, LPIN1, HMGCS1, TECR, MT1X, ALDH1A1, RCAN1, OGA, SEC31B, FST, TMEM135, CTSE, FBP1,
NRN1, FKBP11, VNN1, HPGD, G0S2, FXR1, INSR, IFI27, ZNF721, APBB2, MYH11, TPSAB1, THBS4, MRPL23, SNX11, CLEC2B

Gene set: LY-255283
